Organism: Homo sapiens
Source: Enrichr library LINCS L1000 Chem Pert
Set type: genes differentially expressed after treatment with a drug or compound
Resource: https://clue.io/

Up-regulated or higher (87):
- ABI2 (abl interactor 2)
- OPRM1 (opioid receptor mu 1)
- ASPN (asporin)
- HDC (histidine decarboxylase)
- CHD5 (chromodomain helicase DNA binding protein 5)
- ZNF33B (zinc finger protein 33B)
- DPP4 (dipeptidyl peptidase 4)
- ABCB6 (ATP binding cassette subfamily B member 6 (LAN blood group))
- FAM135A (family with sequence similarity 135 member A)
- SLC4A5 (solute carrier family 4 member 5)
- GDF3 (growth differentiation factor 3)
- POM121L9P (POM121 transmembrane nucleoporin like 9, pseudogene)
- CBLL1 (Cbl proto-oncogene like 1)
- WASHC3 (WASH complex subunit 3)
- DAPK1 (death associated protein kinase 1)
- COPS7B (COP9 signalosome subunit 7B)
- DYNC2LI1 (dynein cytoplasmic 2 light intermediate chain 1)
- LSM14A (LSM14A mRNA processing body assembly factor)
- APOF (apolipoprotein F)
- UBAP2L (ubiquitin associated protein 2 like)
- CES2 (carboxylesterase 2)
- ELSPBP1 (epididymal sperm binding protein 1)
- NPBWR2 (neuropeptides B and W receptor 2)
- ABCC8 (ATP binding cassette subfamily C member 8)
- HCG4B (HLA complex group 4B)
- SLC4A4 (solute carrier family 4 member 4)
- PREPL (prolyl endopeptidase like)
- POLR3G (RNA polymerase III subunit G)
- AMACR (alpha-methylacyl-CoA racemase)
- VAMP4 (vesicle associated membrane protein 4)
- LOXL2 (lysyl oxidase like 2)
- MAGI2 (membrane associated guanylate kinase, WW and PDZ domain containing 2)
- ATP6V0C (ATPase H+ transporting V0 subunit c)
- GNRHR (gonadotropin releasing hormone receptor)
- NOC2L (NOC2 like nucleolar associated transcriptional repressor)
- QTGAL (queuosine-tRNA galactosyltransferase)
- CDH6 (cadherin 6)
- EPS8L2 (EPS8 signaling adaptor L2)
- PAX4 (paired box 4)
- RALBP1 (ralA binding protein 1)
- L1CAM (L1 cell adhesion molecule)
- GRID2 (glutamate ionotropic receptor delta type subunit 2)
- CAPN10 (calpain 10)
- ADAMTS8 (ADAM metallopeptidase with thrombospondin type 1 motif 8)
- LPAL2 (lipoprotein(a) like 2 (pseudogene))
- ABCC6 (ATP binding cassette subfamily C member 6)
- IDUA (alpha-L-iduronidase)
- EIF2B3 (eukaryotic translation initiation factor 2B subunit gamma)
- STUM (stum, mechanosensory transduction mediator homolog)
- TMEM161A (transmembrane protein 161A)
- TNFAIP8 (TNF alpha induced protein 8)
- CA3 (carbonic anhydrase 3)
- JMJD7 (jumonji domain containing 7)
- KIR3DL1 (killer cell immunoglobulin like receptor, three Ig domains and long cytoplasmic tail 1)
- CHD7 (chromodomain helicase DNA binding protein 7)
- NPAS1 (neuronal PAS domain protein 1)
- LONP2 (lon peptidase 2, peroxisomal)
- TCF21 (transcription factor 21)
- PMS2P5 (PMS1 homolog 2, mismatch repair system component pseudogene 5)
- RETSAT (retinol saturase)
- KIF5B (kinesin family member 5B)
- FAM234B (family with sequence similarity 234 member B)
- EPS8L1 (EPS8 signaling adaptor L1)
- TRMT5 (tRNA methyltransferase 5)
- ETS1 (ETS proto-oncogene 1, transcription factor)
- KCNQ1 (potassium voltage-gated channel subfamily Q member 1)
- RPAP1 (RNA polymerase II associated protein 1)
- ARID3B (AT-rich interaction domain 3B)
- RENBP (renin binding protein)
- MSX1 (msh homeobox 1)
- CEP290 (centrosomal protein 290)
- PTPRO (protein tyrosine phosphatase receptor type O)
- ACTL7A (actin like 7A)
- ADD3 (adducin 3)
- BIRC5 (baculoviral IAP repeat containing 5)
- GJD2 (gap junction protein delta 2)
- LOX (lysyl oxidase)
- PMP22 (peripheral myelin protein 22)
- ABR (ABR activator of RhoGEF and GTPase)
- CD163 (CD163 molecule)
- ATXN7L1 (ataxin 7 like 1)
- ASRGL1 (asparaginase and isoaspartyl peptidase 1)
- MARS1 (methionyl-tRNA synthetase 1)
- CRTAP (cartilage associated protein)
- TJAP1 (tight junction associated protein 1)
- KAZALD1 (Kazal type serine peptidase inhibitor domain 1)
- ZSCAN12 (zinc finger and SCAN domain containing 12)

Down-regulated or lower (31):
- ACSBG1 (acyl-CoA synthetase bubblegum family member 1)
- ADCY2 (adenylate cyclase 2)
- ANKRD36BP2 (ankyrin repeat domain 36B pseudogene 2)
- ARHGAP32 (Rho GTPase activating protein 32)
- ARHGAP33 (Rho GTPase activating protein 33)
- BCAT1 (branched chain amino acid transaminase 1)
- BCL2 (BCL2 apoptosis regulator)
- BCL7A (BAF chromatin remodeling complex subunit BCL7A)
- CDK10 (cyclin dependent kinase 10)
- CDK7 (cyclin dependent kinase 7)
- CEBPE (CCAAT enhancer binding protein epsilon)
- COX5A (cytochrome c oxidase subunit 5A)
- CSNK1G1 (casein kinase 1 gamma 1)
- CYFIP2 (cytoplasmic FMR1 interacting protein 2)
- CYP2A7 (cytochrome P450 family 2 subfamily A member 7)
- DICER1 (dicer 1, ribonuclease III)
- ECEL1 (endothelin converting enzyme like 1)
- EMC8 (ER membrane protein complex subunit 8)
- EPHA3 (EPH receptor A3)
- HBB (hemoglobin subunit beta)
- HCN2 (hyperpolarization activated cyclic nucleotide gated potassium and sodium channel 2)
- HDGFL3 (HDGF like 3)
- IGFBP3 (insulin like growth factor binding protein 3)
- KNL1 (kinetochore scaffold 1)
- NRIP1 (nuclear receptor interacting protein 1)
- PAFAH1B3 (platelet activating factor acetylhydrolase 1b catalytic subunit 3)
- PPFIBP2 (PPFIB scaffold protein 2)
- PPIG (peptidylprolyl isomerase G)
- SNX6 (sorting nexin 6)
- ZNF862 (zinc finger protein 862)
- ZNF91 (zinc finger protein 91)

Gene set: CPC003 HCC515 24H-ag 555-10.0
